Gene list: OLR1 OE human GSE13139 sample 460
Species: Homo sapiens
Database: Enrichr library Gene Perturbations from GEO
Study: GSE13139
Set type: genes differentially expressed after knockdown, knockout, mutation or overexpression of the named gene
Resource: http://www.ncbi.nlm.nih.gov/geo/

Up-regulated or higher (370):
ACAT2, ACTN4, ADI1, ADIRF, ADRM1, AK3, AKR1B1, ALDOA, ANAPC11, ANGPTL4, ANXA11, ANXA6, AP2M1, APOBEC3B, ARF4, ARF5, ARL6IP5, ASF1B, ATF4, ATP5F1B, ATP5MC3, ATP5MG, ATP5MJ, ATP5PB, ATP6V0B,
ATP6V1E1, AXL, B4GALT5, BABAM1, BAX, BCAS2, BCL7C, BEX3, BIRC2, BLOC1S2, BSCL2, C12orf57, C19orf33, C1orf122, CALR, CAPN2, CAPZA1, CAV1, CCDC51, CD99, CDK2AP1, CDKN2A, CEBPB, CEP170B, CES2,
CHST14, CLIC1, CNN3, CNP, COX6B1, COX6C, COX7A2, CRELD2, CRIP2, CSRP1, CSTF3, CTPS1, CYC1, CYFIP1, DDIT3, DDIT4, DDX39A, DENND5A, DERA, DHCR24, DHX15, DNAJB11, DPM1, DUSP14, DYNC2I2,
DYNLRB1, DYNLT1, ECSCR, EEF1B2, EEF2, EFEMP1, EIF3CL, EIF3D, EIF3H, EIF4EBP1, EIF4H, EIF6, ELOVL1, EPHA2, EXOSC9, FADD, FADS1, FAM50A, FAU, FBL, FBLIM1, FDFT1, FDPS, FDXR, FHL2,
FN3KRP, FOSL1, FTH1P5, GABARAP, GARS1, GAS5, GCH1, GDF15, GET1, GGCT, GLO1, GNAI2, GNG10, GNG11, GNG5, GNPNAT1, GOT1, GOT2, GPI, GPR87, GSTO1, GYG1, H2AJ, H2AZ1, H3P6,
H4C3, HADHB, HARS1, HEBP1, HERPUD1, HEXB, HINT1, HMGB1, HNRNPK, HRAS, HSP90B1, HSPA5, HSPB1, HSPG2, HYOU1, IARS2, ICAM2, ID3, IDI1, IER3, IFI16, IFIT3, IFNGR2, IGFBP4, IGFBP7,
ILF2, ILK, ISG15, ITGAV, ITPA, JAGN1, KARS1, KGD4, KRT18, LAMTOR1, LAPTM4A, LASP1, LOC100507328, LRRC59, LSM1, LYL1, MAGED1, MANF, MAPK6, MARCKSL1, MCM3, MED15, MED24, MICALL1, MICOS10,
MICOS13, MIR1244-3, MLH1, MLLT11, MORF4, MORF4L1, MORF4L2, MRPL28, MRPL40, MRPL49, MRPS11, MRPS21, MRPS28, MSMO1, MSN, MT1F, MT2A, NAE1, NAGK, NCOA4, NDUFA12, NDUFA13, NDUFA9, NDUFAB1, NDUFAF2,
NDUFB10, NDUFB4, NDUFB8, NDUFB9, NDUFS5, NFKBIA, NHERF1, NIBAN2, NNMT, NOP58, NORAD, NXN, OCIAD2, ORAI3, P4HB, PCNA, PDCD6IP, PDLIM1, PFKP, PFN2, PGAM1, PISD, PKMYT1, PLAT, PLCD1,
PLD3, PLS3, PLSCR4, PMAIP1, POLD1, POLR2H, POLR2L, PPCS, PPIB, PPP1R15A, PRDX1, PRDX6, PRMT1, PRSS23, PSMA4, PSMA5, PSMA6, PSMB1, PSMB3, PSMB6, PSMD10, PSMD2, PSMD8, PSME2, PSMG2,
PTBP1, PYGL, RAB6C, RAC2, RAP1B, RBBP7, RBM42, RCC2, RFLNB, RGS2, RHOC, RNPEP, RPA1, RPL10A, RPL12, RPL13, RPL13A, RPL14, RPL17, RPL18AP3, RPL22, RPL26, RPL29, RPL3, RPL41,
RPL9, RPLP0, RPS11, RPS18, RPS2, RPS21, RPS25, RPS26, RPS27A, RPS27L, RPS29, RPS7, RRM2, RSL24D1, S100A10, S100A16, SAP18, SAT1, SDC4, SDF4, SEC13, SEC16A, SEC31A, SEC61G, SELENON,
SELENOS, SEM1, SEPTIN2, SERF2, SH3GL1, SHISA5, SHMT2, SIGMAR1, SLC25A1, SLC25A3, SLIRP, SMC4, SND1, SNHG15, SNHG8, SNRPB2, SNRPD2, SNRPD3, SNRPG, SQLE, SRA1, SRSF2, SRSF6, SSR2, STARD4,
STT3A, SUB1, TAGLN2, TALDO1, TBCA, TCEAL9, THOC3, TIMMDC1, TKT, TMBIM1, TMED2, TMED9, TMEM258, TMEM263, TNFAIP3, TOMM7, TP53I3, TRA2B, TRIAP1, TRIP6, TSPO, TTYH3, TUBA1A, TUBB, TUBB3,
TUFM, TUSC1, TXN, TXNL4A, TYMS, UBA52, UBE4A, UBL5, UFD1, UGDH, UPP1, UQCR11, UQCRC1, UXT, VCL, VDAC1, VPS37B, WDR83OS, YBX1, ZNF580

Down-regulated or lower (230):
COX5A, NDUFC2, DDOST, DYNLL1, TXNIP, ATP1B3, ZYX, PCLAF, RPS5, COL8A1, RPL4, GNB1, YWHAB, SYPL1, RHOA, LAMTOR5, PHB2, ANLN, CFL1, GSTP1, SUMO4, PTTG1, GADD45A, PTP4A2, CCN2,
UBE2S, MT1H, GANAB, IGFBP2, LDHA, DCAF6, HSPA8, SUMO2, MTCH1, GBE1, SLC25A46, RPL30, NDUFB11, HNRNPA1L2, CD63, SNRPB, ZDHHC7, RPS13, MAP2K1, RPL11, PTX3, NDUFS3, PRPF19, EEF1G, EBNA1BP2,
B2M, EIF4G2, MT1X, ALYREF, RPS14P3, SETP4, HNRNPR, PRKAR1A, CCN1, FEN1, RPL39, BANF1, LARP1, RPL5, SERTAD1, CALM2, UBC, ODC1, MT-CO2, KIF5B, RACK1, NME1, NDUFV2, HLA-A, HSPA1A,
TRIP10, ITM2B, MCM2, PSAP, MRFAP1, COL4A2, PKD1P1, EIF5, LDHB, PCBP1, MT-ATP6, TXNRD1, SEC24B, ANXA2, UBB, LMNB1, SHLD2, SPOCK1, HIGD2A, COXFA4, PNPLA6, ARPC1A, OAZ1, RPL32, COX8A,
CCT2, HIF1A, NACA, RPL13AP6, RPL24, ANP32B, LAMP1, ACTB, TUBB4B, HMGA1, NUCLEOLIN, IFITM2, BZW1, RPS12, ACTR3, VIM, APLP2, ANXA1, KPNA2, MYL12B, HSP90AB1, DNAJB1, SNHG6, THBS1, PPDPF,
RPL8, HSP90AA1, HLA-C, TUBB6, TRIM28, IFITM3, CCAR1, DAG1, SNHG16, RPL23A, ADAM9, PARG, MT1E, HMGN2, PEA15, RPN2, YWHAZ, RPLP1, CAPNS1, TPI1, TNFRSF12A, RPS16, RPL19, IFI27, BASP1,
TMA7, RBM3, NBPF15, XRCC6, ARHGDIA, RPS15, GTF3C6, CDH10, PLK2, NBPF14, SACK1D, SRP68, MT-ND3, PTGES3, METRNL, GAPDH, FAT1, CSDE1, VKORC1, DKK1, VOPP1, PSMD14, NOMO2, H1-0, RPL23,
CCNG1, RPS3, RAB10, MCAM, RPL18, TPX2, RPL35, CCT5, RPL21, NBPF11, HSBP1, SET, NEK7, SOD1, UBE2E3, TNFRSF10B, PDGFC, RPL36, DCTN3, EPB41L3, PKM, HSPA1B, PGRMC1, TRIOBP, RTN4,
MT1HL1, YWHAE, RPS6, HMGB2, SNAPIN, RPS19, UQCRB, CCT7, ELOF1, RPS27, RPS14, RPL34, CYTOR, LOC100505584, MT-ND4, UBE2C, NBPF10, CCT4, FTL, EEF1A1P9, MT-ND2, CD164, CKS2, PPP1CC, SSRP1,
RAP1A, TUBA1C, CD82, MT-CO1, RPLP0P6
